# BRD-K99818283_PIK-90_PC3_24.0_h_10.0_um

Organism: Homo sapiens
Source: Harmonizome dataset LINCS L1000 CMAP Signatures of Differentially Expressed Genes for Small Molecules
Set type: small molecule perturbation
Association: gene-small molecule associations by differential expression of gene following small molecule perturbation
Measurement: gene expression by L1000 assay

Increased expression (24):
DDAH1, CRYBG1, CCDC92, GSN, APOD, EMP1, IGF1R, DUSP4, PF4, CDK14, CEACAM6, SLC1A1, CD55, AGR2, SEZ6L2, SELENOP, DUSP6, MVP, TBC1D9, LXN, PRUNE2, MAPT, PPBP, RTN2

Decreased expression (23):
- MYBL2 (MYB proto-oncogene like 2)
- P4HA2 (prolyl 4-hydroxylase subunit alpha 2)
- NOP56 (NOP56 ribonucleoprotein)
- BNIP3 (BCL2 interacting protein 3)
- MFHAS1 (multifunctional ROCO family signaling regulator 1)
- KLHL7 (kelch like family member 7)
- IKZF1 (IKAROS family zinc finger 1)
- TUBB2A (tubulin beta 2A class IIa)
- GCH1 (GTP cyclohydrolase 1)
- CYCS (cytochrome c, somatic)
- SAMSN1 (SAM domain, SH3 domain and nuclear localization signals 1)
- MAPKAPK3 (MAPK activated protein kinase 3)
- DDIT4 (DNA damage inducible transcript 4)
- SNRPB (small nuclear ribonucleoprotein polypeptides B and B1)
- PLAGL1 (PLAG1 like zinc finger 1)
- SYNCRIP (synaptotagmin binding cytoplasmic RNA interacting protein)
- PFKP (phosphofructokinase, platelet)
- FADS1 (fatty acid desaturase 1)
- MMP12 (matrix metallopeptidase 12)
- TFRC (transferrin receptor)
- AK4 (adenylate kinase 4)
- HSPA14 (heat shock protein family A (Hsp70) member 14)
- EGLN3 (egl-9 family hypoxia inducible factor 3)
